Gene list: PD 123319
Species: Homo sapiens
Database: Enrichr library Proteomics Drug Atlas 2023
Set type: proteins whose abundance changes after treatment with a compound
Resource: https://www.nature.com/articles/s41587-022-01539-0

Up-regulated or higher (149):
- ABCA3 (ATP binding cassette subfamily A member 3)
- ABRAXAS1 (abraxas 1, BRCA1 A complex subunit)
- AMZ2 (archaelysin family metallopeptidase 2)
- ANK2 (ankyrin 2)
- ANKRD39 (ankyrin repeat domain 39)
- APLP1 (amyloid beta precursor like protein 1)
- ARL4A (ARF like GTPase 4A)
- ATAD5 (ATPase family AAA domain containing 5)
- ATP13A2 (ATPase cation transporting 13A2)
- B2M (beta-2-microglobulin)
- BAIAP2 (BAR/IMD domain containing adaptor protein 2)
- BLOC1S5 (biogenesis of lysosomal organelles complex 1 subunit 5)
- BMP8A (bone morphogenetic protein 8a)
- CALU (calumenin)
- CAPZB (capping actin protein of muscle Z-line subunit beta)
- CCDC110 (coiled-coil domain containing 110)
- CCDC150 (coiled-coil domain containing 150)
- CCDC167 (coiled-coil domain containing 167)
- CCDC97 (coiled-coil domain containing 97)
- CCNF (cyclin F)
- CENPL (centromere protein L)
- CLSTN3 (calsyntenin 3)
- CNEP1R1 (CTD nuclear envelope phosphatase 1 regulatory subunit 1)
- CNTLN (centlein)
- COQ2 (coenzyme Q2, polyprenyltransferase)
- CORO2A (coronin 2A)
- CORO2B (coronin 2B)
- CRTC3 (CREB regulated transcription coactivator 3)
- CUX2 (cut like homeobox 2)
- CXXC5 (CXXC finger protein 5)
- CYBA (cytochrome b-245 alpha chain)
- CYP4V2 (cytochrome P450 family 4 subfamily V member 2)
- DCAF17 (DDB1 and CUL4 associated factor 17)
- DCUN1D4 (defective in cullin neddylation 1 domain containing 4)
- DNAH2 (dynein axonemal heavy chain 2)
- DNPH1 (2'-deoxynucleoside 5'-phosphate N-hydrolase 1)
- DOCK4 (dedicator of cytokinesis 4)
- EEF2KMT (eukaryotic elongation factor 2 lysine methyltransferase)
- ELP5 (elongator acetyltransferase complex subunit 5)
- ENO1 (enolase 1)
- EPB41L1 (erythrocyte membrane protein band 4.1 like 1)
- FAM117B (family with sequence similarity 117 member B)
- FAM53C (family with sequence similarity 53 member C)
- FANCE (FA complementation group E)
- FGFR1 (fibroblast growth factor receptor 1)
- FXN (frataxin)
- GALNT11 (polypeptide N-acetylgalactosaminyltransferase 11)
- GRID1 (glutamate ionotropic receptor delta type subunit 1)
- HOXA10 (homeobox A10)
- HYLS1 (HYLS1 centriolar and ciliogenesis associated)
- ICOSLG (inducible T cell costimulator ligand)
- JAK2 (Janus kinase 2)
- KAZN (kazrin, periplakin interacting protein)
- KCTD17 (potassium channel tetramerization domain containing 17)
- KIAA0232 (KIAA0232)
- KIF3B (kinesin family member 3B)
- KLF3 (KLF transcription factor 3)
- KMT2B (lysine methyltransferase 2B)
- KSR2 (kinase suppressor of ras 2)
- LIPE (lipase E, hormone sensitive type)
- LRFN3 (leucine rich repeat and fibronectin type III domain containing 3)
- MCM9 (minichromosome maintenance 9 homologous recombination repair factor)
- MKNK2 (MAPK interacting serine/threonine kinase 2)
- MKS1 (MKS transition zone complex subunit 1)
- MOCS2 (molybdenum cofactor synthesis 2)
- MRFAP1 (Morf4 family associated protein 1)
- MTHFD2L (methylenetetrahydrofolate dehydrogenase (NADP+ dependent) 2 like)
- NAA38 (N-alpha-acetyltransferase 38, NatC auxiliary subunit)
- NDUFB8 (NADH:ubiquinone oxidoreductase subunit B8)
- NPHP3 (nephrocystin 3)
- NR1D2 (nuclear receptor subfamily 1 group D member 2)
- NRIP1 (nuclear receptor interacting protein 1)
- NUDT7 (nudix hydrolase 7)
- PEG10 (paternally expressed 10)
- PER1 (period circadian regulator 1)
- PET117 (PET117 cytochrome c oxidase chaperone)
- PHETA1 (PH domain containing endocytic trafficking adaptor 1)
- PHF13 (PHD finger protein 13)
- PHLPP2 (PH domain and leucine rich repeat protein phosphatase 2)
- PIMREG (PICALM interacting mitotic regulator)
- PITX2 (paired like homeodomain 2)
- POLR2D (RNA polymerase II subunit D)
- PPARGC1B (PPARG coactivator 1 beta)
- PRDM2 (PR/SET domain 2)
- PRKRIP1 (PRKR interacting protein 1)
- PTBP1 (polypyrimidine tract binding protein 1)
- PTMA (prothymosin alpha)
- PTTG1 (PTTG1 regulator of sister chromatid separation, securin)
- RAB19 (RAB19, member RAS oncogene family)
- RAB26 (RAB26, member RAS oncogene family)
- RAB8B (RAB8B, member RAS oncogene family)
- RAD54L (RAD54 like)
- RBM20 (RNA binding motif protein 20)
- RNF5 (ring finger protein 5)
- RNF8 (ring finger protein 8)
- RRAGC (Ras related GTP binding C)
- RWDD1 (RWD domain containing 1)
- SAXO6 (stabilizer of axonemal microtubules 6)
- SET (SET nuclear proto-oncogene)
- SF1 (splicing factor 1)
- SLC2A4RG (SLC2A4 regulator)
- SLC30A3 (solute carrier family 30 member 3)
- SLC37A1 (solute carrier family 37 member 1)
- SLC45A1 (solute carrier family 45 member 1)
- SLC6A6 (solute carrier family 6 member 6)
- SLC6A8 (solute carrier family 6 member 8)
- SLF1 (SMC5/6 complex localization factor 1)
- SMARCD3 (SWI/SNF related BAF chromatin remodeling complex subunit D3)
- SMTN (smoothelin)
- SOX12 (SRY-box transcription factor 12)
- SP3 (Sp3 transcription factor)
- SPATA7 (spermatogenesis associated 7)
- SPC24 (SPC24 component of NDC80 kinetochore complex)
- SPTB (spectrin beta, erythrocytic)
- SRPX (sushi repeat containing protein X-linked)
- STK36 (serine/threonine kinase 36)
- TAF4B (TATA-box binding protein associated factor 4b)
- TCEA2 (transcription elongation factor A2)
- TEN1 (TEN1 subunit of CST complex)
- TESK1 (testis associated actin remodelling kinase 1)
- TIMM10 (translocase of inner mitochondrial membrane 10)
- TM2D3 (TM2 domain containing 3)
- TMEM131L (transmembrane 131 like)
- TMEM41B (transmembrane protein 41B)
- TNFAIP3 (TNF alpha induced protein 3)
- TPGS1 (tubulin polyglutamylase complex subunit 1)
- TRAF3 (TNF receptor associated factor 3)
- TRAM2 (translocation associated membrane protein 2)
- TREX1 (three prime repair exonuclease 1)
- TSSC4 (tumor suppressing subtransferable candidate 4)
- TUBAL3 (tubulin alpha like 3)
- TYRO3 (TYRO3 protein tyrosine kinase)
- UBE2B (ubiquitin conjugating enzyme E2 B)
- UBR7 (ubiquitin protein ligase E3 component n-recognin 7)
- USP19 (ubiquitin specific peptidase 19)
- WDR25 (WD repeat domain 25)
- WTIP (WT1 interacting protein)
- XRCC5 (X-ray repair cross complementing 5)
- ZBTB6 (zinc finger and BTB domain containing 6)
- ZFP62 (ZFP62 zinc finger protein)
- ZNF12 (zinc finger protein 12)
- ZNF16 (zinc finger protein 16)
- ZNF22 (zinc finger protein 22)
- ZNF362 (zinc finger protein 362)
- ZNF440 (zinc finger protein 440)
- ZNF518A (zinc finger protein 518A)
- ZNF576 (zinc finger protein 576)
- ZSCAN26 (zinc finger and SCAN domain containing 26)
- ZSCAN32 (zinc finger and SCAN domain containing 32)

Down-regulated or lower (147):
ABCF1, ABHD3, ACOT8, ADCK5, ADIRF, ADPRHL1, AGPAT4, ALPK1, APOBEC3G, ARL14EPL, BEND7, BLOC1S2, BTN2A1, C2CD3, CAV2, CCDC158, CDC42EP2, CDK11A, CERCAM, CES3, CLCN7, CLDN3, CLGN, CMC4, CNTRL,
COA6, COX10, CPN1, CSGALNACT2, CTSL, CYB5D2, DCLRE1C, DDX60L, DGAT1, DISP2, DNAJB2, DNAJB9, DNAL4, DOCK11, DUSP4, DUSP7, EEF1AKMT4-ECE2, EPDR1, ERG28, ERICH5, EXPH5, F13A1, FAM107B, FBXL2, FBXL4,
FDXACB1, FEZ2, FGFR1OP2, FHIT, FKTN, FOSL1, FTL, GGT1, GPRASP2, HAPLN3, HMGN4, HMOX1, HPCAL1, IGSF8, IRX4, ITGA7, JRKL, KLF4, LIPT1, LRP10, LRP12, LRRC28, MACC1, MAP2K5, MCFD2,
MED8, MIEF1, MNX1, MPND, MPV17, MRPL52, MYO15B, MYO3A, MYO7B, NDRG1, NEB, NME6, NOVA2, NR4A2, OGFOD2, OTUD7A, PDRG1, PITPNC1, PLAU, PLEK, PLEKHA4, PLEKHJ1, PLK4, POLQ, PPCDC,
PRG4, PVR, RBMXL2, RELB, RNF167, S100A10, S100A11, SCG2, SDHAF4, SERPINE1, SFXN5, SH3BP2, SLC17A5, SLC25A14, SLC25A21, SLC6A17, SNRPC, SPHK2, SYT17, TCP11L1, TDG, TMEM120A, TMEM135, TMEM185B, TMOD2,
TMPPE, TNIP2, TNK2, TNNI3, TRIB3, TSC22D2, UBE2W, XIRP1, YIF1A, YIF1B, YPEL5, ZBTB39, ZFPM1, ZMYM6, ZNF2, ZNF335, ZNF397, ZNF536, ZNF567, ZNF761, ZUP1, ZYX
